Set: LJP007 PC3 24H-tivantinib-3.33
Species: Homo sapiens
Database: Enrichr library LINCS L1000 Chem Pert
Set type: genes differentially expressed after treatment with a drug or compound
Resource: https://clue.io/

Up-regulated or higher (32):
SERPINA5 CXCL2 HSPA8 UBE2S CEACAM8 SELENOP FGFR3 AMFR AURKA KIF20A EIF5A KRT17 PLK1 LGR5 PRR7 IFRD1 GADD45B GLIPR1 NPTX2 FBN2 NRIP3 SCGB2A1 CENPA OLFM4 CD69
PTX3 LIMCH1 GNAS ACKR3 SOD2 ZIC1 S100A12

Down-regulated or lower (42):
- AHR (aryl hydrocarbon receptor)
- AKAP12 (A-kinase anchoring protein 12)
- AKR1A1 (aldo-keto reductase family 1 member A1)
- ANK3 (ankyrin 3)
- BCHE (butyrylcholinesterase)
- CD58 (CD58 molecule)
- CDK1 (cyclin dependent kinase 1)
- COL3A1 (collagen type III alpha 1 chain)
- DTL (denticleless E3 ubiquitin protein ligase adapter)
- DUSP6 (dual specificity phosphatase 6)
- EPHA3 (EPH receptor A3)
- ETV1 (ETS variant transcription factor 1)
- FCGBP (Fc gamma binding protein)
- GDF15 (growth differentiation factor 15)
- GINS1 (GINS complex subunit 1)
- GTPBP8 (GTP binding protein 8)
- GULP1 (GULP PTB domain containing engulfment adaptor 1)
- HMGA2 (high mobility group AT-hook 2)
- HPGD (15-hydroxyprostaglandin dehydrogenase)
- IGF2BP3 (insulin like growth factor 2 mRNA binding protein 3)
- LIG1 (DNA ligase 1)
- MCM3 (minichromosome maintenance complex component 3)
- MCM5 (minichromosome maintenance complex component 5)
- PCLAF (PCNA clamp associated factor)
- PCNA (proliferating cell nuclear antigen)
- PKIA (cAMP-dependent protein kinase inhibitor alpha)
- PLXNB2 (plexin B2)
- POLG2 (DNA polymerase gamma 2, accessory subunit)
- RGS2 (regulator of G protein signaling 2)
- RGS5 (regulator of G protein signaling 5)
- RHOV (ras homolog family member V)
- RNASE4 (ribonuclease A family member 4)
- SDC4 (syndecan 4)
- SPATS2L (spermatogenesis associated serine rich 2 like)
- TCF7L2 (transcription factor 7 like 2)
- TCN1 (transcobalamin 1)
- TFPI (tissue factor pathway inhibitor)
- TNFSF10 (TNF superfamily member 10)
- TOP2A (DNA topoisomerase II alpha)
- UBE2A (ubiquitin conjugating enzyme E2 A)
- UBE2C (ubiquitin conjugating enzyme E2 C)
- VAT1 (vesicle amine transport 1)
